BRD-K90151990
Homo sapiens, Harmonizome dataset LINCS L1000 CMAP Chemical Perturbation Consensus Signatures

Set type: small molecule perturbation
Association: gene-small molecule associations by differential expression of gene following small molecule perturbation
Measurement: gene expression by L1000 assay

Increased expression (201):
RPL30, TCP11, EFCAB14, INSL3, CLDN1, ASCC3, RPS15, NLGN4X, MIA3, SERPINB7, KLK11, DCP2, KCNK10, KLK10, FAM30A, RAD17, TTTY15, KCNMB2, USP32P2, PIPOX, ATP10B, RGN, PCYOX1L, MRPS10, CYP17A1,
CLDN16, DPYSL3, ATG3, GID4, UBE2J1, RAP1B, PRKACA, VNN2, PAPOLA, SH3YL1, AOX1, HOOK1, DBT, LIMK2, INTS8, C2, ZBED2, TEX2, FOXO4, EHHADH, HOXD3, SORT1, RGS3, LTN1, NHS,
TBC1D4, FOLR3, AADAC, FBXO28, ACTL6A, TMED5, PDGFRA, SLC12A2, WDR26, SUMO1, MAPKBP1, PLAAT1, PINLYP, RNF11, UFM1, FUT1, NAT8B, FABP1, INHBE, DENND3, STK38, CSF3, MKKS, CPT2, RPL23A,
GATA6, COPS3, RPS24, SOS2, CYRIA, NMNAT2, TMCO1, G6PC1, TSLIG3A, PID1, PAPSS2, NACA4P, ZBTB18, CETP, HSD17B4, ADIPOR1, SENP5, INTS7, NAV3, SCG5, KHDRBS3, PPP2R5B, CHI3L1, SLC15A2, CFL1,
SLC31A1, CYP3A7, USP33, MED8, HK3, SCARB1, FCHO1, AOC3, SLC5A1, C2CD2L, FBXO34, RPL7A, KIF21B, DUSP26, TNFSF4, PPIA, PRPH2, DOCK4, ALDOB, IL36G, HCFC2, MEST, CTH, PRDM14, KHK,
USP1, USP32, NXF3, BTN3A1, NOVA2, PWWP3A, ST6GALNAC5, REEP1, PLG, ZNF223, RYR2, UPK3B, CD300A, CDC42EP3, SETD3, CLPB, PPFIA3, CACNA2D3, NDEL1, N4BP1, TFRC, GCA, EIF1AY, CYTH1, EHD4,
OTC, DEGS1, FPR1, VSNL1, UGT2B4, PRRG4, CSF2, RGS7, IFRD1, CLIC5, AASS, PGM3, SSR1, MCCC1, RTN2, TUFT1, ZNF813, RPL27, TAF11, SMCP, DPEP1, L1TD1, SRSF11, GFOD1, ENTPD7,
STK3, LCP1, WDR7, NGLY1, KNG1, MEF2D, CCL20, CCDC69, RORA, CALB1, TH, RPLP1, CYP4B1, EIF4EBP2, COG5, TSHZ2, SCPEP1, SCML2, PROSER1, TIPRL, ORC6, MAP9, WFS1, VCL, ARHGAP33,
CFHR2

Decreased expression (185):
SLC16A6, ID1, SERTAD3, CREBZF, PIERCE1, NUDT18, CRIP1, PLA2G10, NUBP1, GRIA2, MZT2A, DLX6, ACVR2B, EMP3, DGUOK, UGP2, CIB1, CFAP44, LRP5L, CYBA, RANBP1, GSTT2, STK16, ZNF43, IQCK,
TRRAP, LINC00472, SLC2A11, FOXC1, ID3, CHD1L, MED17, RHOF, STK24, AKR1C3, STK39, H2AC13, MCOLN3, MUC5AC, IFNB1, MSX1, SALL2, COMT, TCTN3, BFAR, FZD2, PSCA, WEE1, ALOX15, DNAJC10,
FMOD, AFF3, PDCD6, HMGA2, ANP32A, ATP13A1, SEC24B, IFT140, THBS3, NME4, INSL4, PSMB4, SCCPDH, ASB13, FKBP10, FGFR1, OXLD1, LAIR2, LRRC23, TSKU, MKS1, CCNJ, AP4M1, FHIP2B, TRAK1,
GCNT3, SNORA21, EPS8L1, MYOC, MIA, ASMTL-AS1, IKBKE, CCDC92, ECI1, PLEKHB1, AKR1C1, TMEM43, KAZALD1, SLC2A10, LAD1, NPM3, ZNF334, SLC9A8, SDR39U1, IFT88, FAM114A1, REPS1, RPL36AL, GGT5, ITPR1,
PDLIM4, RAD50, ROR2, H3C1, ADAM28, REV3L, SPINK5, SPHK1, DDT, TRAF3, SERPINB5, H2AC14, MLANA, LRRC37A4P, ZNF33B, BATF, IFIT2, FBXO40, SERHL2, TACC2, PPP1R3C, AGTR2, FOXD1, SPATS2L, PRKDC,
PPP2R2D, SYTL2, FSTL4, ZNF516, PGLS, HLCS, COL9A3, S100A4, PHYH, CYREN, SMAD7, APOE, CD59, SLC25A6, KALRN, NPEPPS, GFRA1, CXCR5, NAGLU, BICDL1, HYDIN, OR5I1, NQO1, MRPL23, DUSP4,
SEPTIN11, MUC5B, MLST8, ZNF205-AS1, TYR, TGIF1, IL2RA, PDE6B, TAF1D, BAG1, RBMX, SLC22A5, MRPL19, SLC27A2, OR1A1, PSD3, UNKL, MTNR1B, POSTN, B3GALT5, DCLRE1C, STATH, EFNA4, YAF2, IRX4,
PPP4C, TRIM48, SAV1, RTEL1, MXRA8, CYB561D2, SLC41A3, ABCC1, METTL3, PARP3
